pyrantel-2260
Homo sapiens, Harmonizome dataset CMAP Signatures of Differentially Expressed Genes for Small Molecules

Set type: small molecule perturbation
Association: gene-small molecule associations by differential expression of gene following small molecule perturbation
Measurement: gene expression by microarray

Increased expression (99):
- PIGR (polymeric immunoglobulin receptor)
- MID1 (midline 1)
- HMGN5 (high mobility group nucleosome binding domain 5)
- DVL3 (dishevelled segment polarity protein 3)
- ZNF682 (zinc finger protein 682)
- PTAFR (platelet activating factor receptor)
- MAGI2 (membrane associated guanylate kinase, WW and PDZ domain containing 2)
- SOX2 (SRY-box transcription factor 2)
- LRRK1 (leucine rich repeat kinase 1)
- FBXL18 (F-box and leucine rich repeat protein 18)
- ZNF646 (zinc finger protein 646)
- NR4A2 (nuclear receptor subfamily 4 group A member 2)
- PDGFD (platelet derived growth factor D)
- NUDCD3 (NudC domain containing 3)
- XPNPEP1 (X-prolyl aminopeptidase 1)
- TNS1 (tensin 1)
- FGFR1 (fibroblast growth factor receptor 1)
- TMPRSS2 (transmembrane serine protease 2)
- TRPC1 (transient receptor potential cation channel subfamily C member 1)
- MZF1 (myeloid zinc finger 1)
- CUL7 (cullin 7)
- HDAC11 (histone deacetylase 11)
- CACNG1 (calcium voltage-gated channel auxiliary subunit gamma 1)
- FAIM2 (Fas apoptotic inhibitory molecule 2)
- ATP2A1 (ATPase sarcoplasmic/endoplasmic reticulum Ca2+ transporting 1)
- RAB6A (RAB6A, member RAS oncogene family)
- AAGAB (alpha and gamma adaptin binding protein)
- BET1L (Bet1 golgi vesicular membrane trafficking protein like)
- ATN1 (atrophin 1)
- COL13A1 (collagen type XIII alpha 1 chain)
- DOK4 (docking protein 4)
- PRB1 (proline rich protein BstNI subfamily 1)
- COL5A2 (collagen type V alpha 2 chain)
- TIMP3 (TIMP metallopeptidase inhibitor 3)
- UCHL1 (ubiquitin C-terminal hydrolase L1)
- SFI1 (SFI1 centrin binding protein)
- PRDM2 (PR/SET domain 2)
- SLC11A1 (solute carrier family 11 member 1)
- OSBP2 (oxysterol binding protein 2)
- CD1E (CD1e molecule)
- NT5M (5',3'-nucleotidase, mitochondrial)
- ZNF589 (zinc finger protein 589)
- ICAM2 (intercellular adhesion molecule 2)
- HUS1 (HUS1 checkpoint clamp component)
- TUBB7P (tubulin beta 7 pseudogene)
- UPF3A (UPF3A regulator of nonsense mediated mRNA decay)
- ANPEP (alanyl aminopeptidase, membrane)
- ANGPT4 (angiopoietin 4)
- JAM3 (junctional adhesion molecule 3)
- TNFRSF13B (TNF receptor superfamily member 13B)
- NPIPB3 (nuclear pore complex interacting protein family member B3)
- PLK3 (polo like kinase 3)
- IFT54 (intraflagellar transport 54)
- HAO2 (hydroxyacid oxidase 2)
- HOXB2 (homeobox B2)
- PI4K2A (phosphatidylinositol 4-kinase type 2 alpha)
- ITGA8 (integrin subunit alpha 8)
- BTBD7 (BTB domain containing 7)
- TP53I11 (tumor protein p53 inducible protein 11)
- ITM2C (integral membrane protein 2C)
- TEX15 (testis expressed 15, meiosis and synapsis associated)
- ITPR1 (inositol 1,4,5-trisphosphate receptor type 1)
- NR6A1 (nuclear receptor subfamily 6 group A member 1)
- FZD9 (frizzled class receptor 9)
- CBX2 (chromobox 2)
- FRMD4B (FERM domain containing 4B)
- CABP2 (calcium binding protein 2)
- SOS2 (SOS Ras/Rho guanine nucleotide exchange factor 2)
- CNTNAP2 (contactin associated protein 2)
- CHAT (choline O-acetyltransferase)
- KMT2A (lysine methyltransferase 2A)
- SNAP25 (synaptosome associated protein 25)
- ADGRB2 (adhesion G protein-coupled receptor B2)
- ZNF750 (zinc finger protein 750)
- SLCO1A2 (solute carrier organic anion transporter family member 1A2)
- SFRP5 (secreted frizzled related protein 5)
- CTSF (cathepsin F)
- SERHL2 (serine hydrolase like 2)
- NF2 (NF2, moesin-ezrin-radixin like (MERLIN) tumor suppressor)
- VIPR1 (vasoactive intestinal peptide receptor 1)
- RAPGEF5 (Rap guanine nucleotide exchange factor 5)
- NR2E3 (nuclear receptor subfamily 2 group E member 3)
- TNXB (tenascin XB)
- KIR2DL1 (killer cell immunoglobulin like receptor, two Ig domains and long cytoplasmic tail 1)
- PML (PML nuclear body scaffold)
- KLK2 (kallikrein related peptidase 2)
- FGFR3 (fibroblast growth factor receptor 3)
- TBXA2R (thromboxane A2 receptor)
- CAMK2B (calcium/calmodulin dependent protein kinase II beta)
- PDE9A (phosphodiesterase 9A)
- RASGRP2 (RAS guanyl releasing protein 2)
- FRMD4A (FERM domain containing 4A)
- FUT3 (fucosyltransferase 3 (Lewis blood group))
- FGFBP1 (fibroblast growth factor binding protein 1)
- TENT5C (terminal nucleotidyltransferase 5C)
- IFT27 (intraflagellar transport 27)
- SLC2A11 (solute carrier family 2 member 11)
- OR10J1 (olfactory receptor family 10 subfamily J member 1)
- PRDM10 (PR/SET domain 10)

Decreased expression (98):
ABCA7, ANXA2P3, ATP8B1, B3GALT4, BATF, C22orf46P, CACNA1H, CACNA2D2, CALML5, CD83, CPPED1, CXXC4, DNMT3A, DUSP9, ERCC4, EXD3, FAM76A, FARP2, FBXL7, FGD1, GABRR2, GFI1, GNG4, GTF2H3, GUSBP3,
H1-3, H2AC16, HAUS2, HERC5, HOXC4, HOXC8, IGSF1, INKA2, INPP5J, IPO8, JPH3, KDM8, KLK5, LDAF1, LRP2, MALL, MAPK10, MBTD1, MED18, MMP3, MTCP1, MVP, NOCT, NR1D2, NRSN2,
NT5DC3, OR2F1, PAIP2B, PLA2G3, PLA2G4C, PLEKHA2, PLEKHG6, POM121, PRICKLE3, PRODH, PRR14L, PRR4, PTPRCAP, PTPRS, PYHIN1, RAB3A, RNF122, RPL10L, SAYSD1, SCAMP5, SLC16A7, SLC30A3, SLC43A1, SMG1, SNTA1,
SPACA9, SSR3, STAG3, STMN3, TBKBP1, TM6SF1, TMEM209, TMPRSS4, TNFRSF11A, TRAPPC14, TRMT2B, TSPAN5, VASH2, VPS33A, XDH, XRCC2, ZBTB33, ZFHX3, ZIC3, ZNF136, ZNF205, ZNF219, ZNF329
